Molidustat
Homo sapiens, Enrichr library LINCS L1000 Chem Pert Consensus Sigs

Set type: genes differentially expressed after treatment with a drug or compound
Resource: https://maayanlab.cloud/sigcom-lincs/#/Download

Up-regulated or higher (244):
ABHD17A, ACKR3, ADD3, ADIRF, ADM, ADORA2B, AK4, AKAP7, AKR7A2, ALDOA, ALDOC, AMIGO2, ANGPTL4, ANKZF1, ANXA4, ANXA5, ATP8B1, BEX1, BHLHE40, BIRC2, BNIP3, BNIP3L, BST2, BTG1, CA9,
CADM1, CALML5, CCNG2, CD99, CDK19, CHSY1, CITED2, CLDN4, COL11A1, COXFA4L2, CP, CPNE1, CPOX, DAAM2, DCTD, DDIT4, DEPTOR, DGKZ, DHRS2, DKK3, DLK1, DNAJB2, DPYSL2, EGLN3, ENO1,
ENO2, ERO1A, F2R, FADS2, FAM13A, FAM162A, FBXW12, FKBP14, FKBP1B, FN1, FNBP1, FOLR1, FSCN1, FXYD3, GABRP, GBE1, GJA1, GOLGA8A, GOLGA8H, GPI, GPX1, GRAMD2B, GSTM3, GSTP1, GTF2H3,
GUK1, GYS1, HAUS2, HBD, HES1, HILPDA, HK1, HK2, HLA-E, HOOK2, HOXB2, HPRT1, HSD17B11, HSD17B2, HSPA6, IL17RB, INAVA, ING2, INPP5A, INSIG2, ITM2C, KDM3A, KLF10, KLF11, KLF5,
KRT7, LAMB3, LAMC2, LDHA, LGALS1, LGALS3, LOX, LOXL2, LPCAT1, LRRC41, LY6E, LYPLA1, MAGED1, MAL, MARCKS, MARCKSL1, MDK, MFGE8, MINK1, MMP10, MPI, MPRIP, MT3, MXI1, NARF,
NCKIPSD, NDRG1, NID1, NOTCH2NLA, NPIPB3, NPTX2, NRN1, NTRK2, NUDCD3, OBSL1, OXSR1, P4HA1, P4HA2, P4HTM, PDGFC, PDK1, PDLIM1, PDLIM2, PDLIM4, PEG3, PFKFB3, PFKL, PFKP, PFN2, PGAM1,
PGF, PGK1, PGM1, PIH1D1, PIM1, PIP5K1B, PKM, PLCXD1, PLD3, PLEKHB1, PLIN2, PLOD1, PLOD2, PNMA2, POLD4, PPFIA4, PPME1, PPP1R13L, PPP1R3C, PPP3CA, PRDX2, PRDX4, PRR11, PTTG1IP, RAB33A,
RAB38, RAP2A, RAPGEF2, RARRES2, RIOK3, RLF, RNASET2, RPS4Y1, RTL8C, RUNX3, SAP30, SCAND1, SCD, SDC4, SEC61G, SELENOP, SELENOW, SFXN3, SKAP2, SLC16A3, SLC25A36, SLC25A6, SLC2A1, SLC2A3, SLC39A4,
SLC6A8, SNAI2, SNCA, SORBS2, SPAG4, SPARC, STAR, STC1, STC2, STK25, TBX3, TENT4A, TF, TFRC, TIMP3, TIPARP, TJP2, TMEM100, TMEM45A, TMEM47, TMPRSS3, TMSB15A, TNIP1, TNS3, TPI1,
TSPAN7, TUBB4A, TXNIP, VEGFA, VKORC1, VLDLR, WDR13, WDR45B, WDTC1, WIF1, WSB1, XPNPEP1, ZNF160, ZNF274, ZNF395, ZNF611, ZNF652, ZNF721, ZSCAN18

Down-regulated or lower (243):
ABAT, ABHD6, ACAA1, ACLY, ACOX2, ACTG2, ADA, ADGRA3, ADGRL2, ADH1B, AKAP1, AKR1B10, ALDH1A3, ALDH3A1, ALDOB, ALG8, ANK2, AQP3, AREL1, ARL5A, ASAP2, ASNS, ASPN, AUTS2, BACH2,
BAG1, BAG2, BAG3, BCHE, BCL2, BICD2, BID, BLNK, C1QBP, CALCRL, CCKBR, CCL19, CCND3, CCT2, CD2, CD74, CDC25A, CEBPZ, CEMIP, CFAP298, CFB, CHD1, CHD7, CHI3L1, CHODL,
CHRNA3, CHST11, CIAPIN1, CLC, CLTB, CLU, CNIH3, CNN1, COG7, COL15A1, CPD, CREG1, CST1, CST7, CSTA, CTSG, CXCL1, CXCL12, CXCL14, CXCR4, CYBB, DAXX, DES, DKC1, DKK1,
DLAT, DNAJA1, DNAJC7, DNASE1L3, DPH2, EEF1E1, EIF3J, EIF5, EIF5B, ENOPH1, ENOX1, EPB41L4B, EPHA4, EPHB2, EREG, ESR1, FABP4, FABP5, FCER1G, FHL1, FKBP5, FPGS, FYB1, GAL, GALNT12,
GATA6, GFOD1, GIMAP4, GPD1L, GPR183, GULP1, HLA-DRA, HNRNPAB, HSD11B2, HSPD1, HYOU1, IDE, IDH3A, IFI30, IKZF1, ISCU, ITGA6, KANK1, KCTD12, KCTD20, KRR1, LAMP3, LAP3, LCN2, LEF1,
LPP, LRIG1, LRP8, LSM5, LYN, LYZ, MAB21L2, MAFB, MAPKAPK2, MCTP1, ME2, MECOM, MED21, MFAP4, MGP, MMP3, MNDA, MPC1, MPO, MRPL3, MTCL1, MTX2, MYO1B, NAA15, NAT1,
NDUFA7, NDUFA9, NDUFS3, NELL1, NNMT, NOP16, NOP56, NQO2, NR2F2, NRP1, ODC1, OLFML2B, P2RX5, PAX5, PCLAF, PCNA, PCSK1, PDE4B, PDZK1IP1, PEBP1, PI3, PITX1, PLA2G2A, PLN, PLS1,
PODXL, POLR3E, POLR3K, POSTN, PPM1H, PPT1, PRKCQ, PSAT1, RAB23, RAP2C, RARRES1, RBMS1, RCAN1, REG1A, RGS17, RIOX2, RRS1, RTN1, RUBCNL, RXYLT1, S100A8, S100A9, SAP18, SATB2, SCNN1A,
SDHB, SERPINA3, SERPINB3, SERPINF1, SGPP1, SLC30A1, SLC35D1, SLC7A6, SLC7A7, SPARCL1, SPINK4, SSBP2, STAT4, STIMATE, STK38L, STK39, SULF1, SVIL, TACSTD2, TAF9B, TCL1A, TCN1, TGFBR2, TGFBR3, TGM2,
THBD, TIGAR, TIMM22, TMEM33, TOPORS, TPD52L2, TPK1, TRPS1, TUBB2A, TYROBP, USP13, WDR12, YBX3, ZEB1, ZMPSTE24, ZNF281, ZNF423, ZWILCH
